# MCF7 BISINDOLYLMALEIMIDE IX 10NM 24H

Organism: Homo sapiens
Source: Enrichr library Sciplex Drug Perturbation Signatures 2025
Set type: genes differentially expressed after treatment with a drug or compound
Resource: https://jaspar.elixir.no/

Up-regulated or higher (499):
AATF, ABCC1, ABHD2, ABHD3, ABI2, ABR, ACBD3, ACBD6, ACSL3, ACTG1, ADAM17, ADAM9, ADAMTS19, ADIPOR2, ADNP, AFG3L2, AFTPH, ALG8, ANAPC1, ANKRD44, APBB2, APMAP, ARF4, ARHGEF3, ARID2,
ARID4B, ARL15, ARSG, ATG10, ATG7, ATP13A3, ATP6AP1, ATP6V1C1, ATPAF1, ATXN3, ATXN7, B3GALNT2, BAZ2A, BAZ2B, BCAS4, BCL2, BCL7C, BMAL2, BMP7, BMPR1B, BMPR2, BRCA2, BRIP1, BSG, BTBD9,
BTN3A3, BZW2, C2CD3, CADM1, CANX, CAP1, CCDC12, CCDC91, CD63, CDC42BPB, CDH15, CEMIP2, CFDP1, CHCHD2, CHD6, CHPF, CHST15, CLASP2, CLIC4, CLNS1A, CLPTM1, CLSTN1, CMC1, CNNM2, CNOT1,
CNST, COA1, COASY, COXFA4, CRTAC1, CSNK2A2, CTCF, CTNNB1, CTSA, CTSB, CUL3, CXXC5, DARS1, DDHD1, DDX24, DEPTOR, DHX15, DHX36, DIAPH2, DMAC2L, DNAJC2, DNPEP, DOCK4, DOCK5, DOCK8,
DPP3, DPY19L3, DSPP, DTNB, ECE1, EDF1, EEF1A1, EEIG1, EFNA5, EFR3B, EIF2AK4, EIF3H, EIF4B, EIF5B, ELF4, ELP2, EMC2, ENPEP, EP400, EPC2, EPN2, EPS15L1, ERBB4, ERC1, ERCC1,
ERCC8, EVI5, EVL, FAF2, FAM13B, FAM193A, FAM91A1, FBXL18, FBXO28, FBXW7, FCHSD2, FGF12, FLNA, FN1, FNBP4, FNDC3B, FOCAD, FOXK2, FRMD8, FUT8, FYCO1, FZR1, G3BP1, GALNT2, GANAB,
GAPDH, GDNF, GFOD2, GFPT1, GFUS, GGA2, GMDS, GNA13, GNAI2, GNB2, GOLGB1, GPRC5A, GREB1, GSE1, GTF2H3, H2AZ2, H3-3B, HACL2, HELZ, HIF1A, HIP1, HIPK1, HLCS, HNRNPD, HSPB1,
IER2, IGFBP5, IMMP2L, INPP4B, IQANK1, IST1, ITGAV, ITGB5, JAK1, JMJD1C, KANK2, KAT7, KAZN, KDM2B, KIAA1217, KIDINS220, KIF16B, KLF7, KLHL22, KLHL28, KRT19, KRT8, L2HGDH, LDLRAD4, LEO1,
LIMD1, LIMS1, LITAF, LNX1, LONP2, LONRF2, LRIG1, LRRC59, LRRFIP1, LSR, LURAP1L, MAN2A1, MAP4, MAP4K3, MAP7D3, MAPKAPK2, MARK3, MAVS, MDK, MECOM, METAP2, MGP, MIB1, MKRN1, MMP12,
MNX1, MOGAT1, MRC2, MROH1, MRPL13, MRPS21, MSI2, MTHFD1L, MTMR4, MYADM, MYH9, MYO1E, MYOF, NACC2, NAV3, NCKAP5, NCOA2, NCOA3, NDUFAF6, NDUFS1, NEBL, NECTIN2, NEMF, NFE2L1, NOL10,
NR4A1, NR4A3, NRAS, NRCAM, NRF1, NRIP1, NRP1, NUP160, NUP210, OSBPL9, OXSR1, PABPC1, PACS2, PALLD, PAWR, PBLD, PDE8A, PDZRN3, PER2, PERP, PFDN5, PGPEP1, PHACTR4, PHYKPL, PI4KA,
PIGT, PITPNA, PITPNC1, PKM, PLCB1, PLD3, PMEPA1, POTEF, PPM1D, PPM1E, PPP1CA, PPP3CA, PPP4C, PRAG1, PRDX1, PRKAR1B, PRKCI, PRKCSH, PRR14L, PRSS8, PSMD6, PSME4, PSPH, PTCD3, PTMS,
PTPRA, PTPRK, PUM2, PUS7, PXDN, QKI, QPCTL, RAB11FIP1, RAD9A, RAP1B, RARA, RASGRP1, RBM3, RBMX, RBPMS, RETREG1, REV3L, RHOBTB3, RICTOR, RIPK2, RIPOR3, RMND5B, RNF19A, RNF24, RPL10A,
RPL11, RPL13A, RPL15, RPL18, RPL18A, RPL19, RPL27, RPL27A, RPL28, RPL29, RPL30, RPL31, RPL32, RPL36, RPL37, RPL37A, RPL38, RPL39, RPL6, RPLP1, RPLP2, RPS11, RPS14, RPS15, RPS16,
RPS17, RPS19, RPS2, RPS20, RPS24, RPS27, RPS28, RPS29, RPS3, RPS3A, RPS5, RPS7, RPS8, RPS9, RPSA, RRAS2, RSL24D1, RSRC1, RUNX1, S100A11, SBF2, SCAPER, SCFD2, SDHC, SDK1,
SENP6, SERF2, SERGEF, SF3A3, SF3B4, SFTPA2, SGCG, SH3BP5, SH3D19, SHISA9, SIAH2, SIL1, SIPA1L3, SKA2, SLC25A13, SLC25A25, SLC7A6, SLC9A8, SMAD3, SMIM14, SMYD3, SND1, SNX13, SNX24, SNX29,
SNX3, SORCS1, SP100, SPTBN1, SRFBP1, SRGAP1, SSH2, ST3GAL3, STK38L, STK40, SUGP2, SULF1, SULF2, SULT2B1, SVIL, TAC4, TACC1, TAF12, TANC1, TAOK1, TARS2, TBC1D10A, TBC1D16, TBC1D5, TBC1D9B,
TBL1X, TCEAL4, TCF12, THOC7, THRB, THUMPD2, TIAM1, TIAM2, TIMP1, TJP1, TLK1, TLK2, TMED10, TMEM150C, TMEM87B, TMSB4X, TMTC2, TNFAIP8, TNPO1, TNPO3, TNRC18, TOM1L1, TOP6BL, TPD52, TPM4,
TRA2A, TRIB3, TRIM37, TRIM56, TTC17, TUFT1, UBA52, UBAP2, UBE2D2, UBE2D3, UBE2H, UBE2I, UBE2Q2, UBE2Z, UBL4A, UBR4, UGDH, URI1, USP13, VAV3, VCL, VGLL4, VMP1, VPS13B, VPS72,
WDR20, WIPF1, WWC1, WWP2, WWTR1, XBP1, XPC, XPO1, XRN1, YEATS2, YIPF4, YME1L1, ZBTB11, ZBTB37, ZFAT, ZHX2, ZKSCAN1, ZNF217, ZNF331, ZNF496, ZNF609, ZNF718, ZNF800, ZSWIM6

Down-regulated or lower (500):
ABAT, ABCA12, ABCA5, ABL1, ABL2, ACACA, ACTN4, ACVR2A, ADAM10, ADCY1, ADGRV1, AFF4, AGAP1, AGR2, AHI1, AK1, AKAP1, AKAP11, AKAP13, AKAP9, ALCAM, ANK3, ANKRD11, ANKRD50, ANKS1B,
AREG, ARFGEF2, ARHGAP11B, ARHGAP35, ARHGAP44, ARHGDIA, ARL8B, ARRDC1, ASH1L, ASPM, ATAD2, ATE1, ATP1A4, ATP5F1E, ATP6V1E1, ATP8A2, ATP9A, ATXN2, ATXN7L1, AURKA, AUTS2, AZIN1, B4GALT5, BAZ1A, BCAS1,
BCAS3, BIRC6, BLTP2, BMPR1A, BRD2, BRD4, BST2, CA12, CADPS2, CALCR, CALU, CAMKMT, CAMSAP2, CASP6, CBFA2T2, CBR4, CBX3, CC2D1A, CCAR1, CCND1, CCNF, CCNI, CCSER1, CCSER2, CD24,
CD81, CDC27, CDC42SE2, CDCA5, CDK12, CDK7, CDKAL1, CDV3, CENPE, CENPF, CENPN, CEP350, CHD7, CHD8, CHEK2, CHLSN, CIP2A, CLASP1, CLDN7, CLN6, CLOCK, CLTC, CMC2, CMIP, CMTM4,
CNKSR3, CNOT10, COBLL1, COG5, COMMD10, COPB2, CORO1B, COX6C, CRYBG1, CSDE1, CSE1L, CSNK1A1, CST3, CSTF3, CUX1, CYB561, CYRIB, DAAM1, DCAF10, DCTN5, DDAH1, DENND1A, DENR, DFFA, DHDDS,
DHTKD1, DIAPH1, DIDO1, DIP2B, DLG5, DMXL1, DNA2, DNAAF9, DNAJC1, DNAJC11, DNAJC5, DOP1B, DROSHA, DTNA, DYNC1LI2, DYNC2I2, EARS2, EEA1, EFCAB14, EIF2AK1, EIF2S2, EIF3A, EIF4G1, EIF6, EMP2,
ENO1, ENOSF1, ENSA, EPB41L2, EPB41L5, EPCAM, EPHA6, ESR1, ESRP1, EXD3, EXOC5, EXOC6, FAF1, FAM168B, FAM222B, FANCM, FAU, FBP1, FBXL17, FBXO11, FBXW5, FDPS, FGF13, FHIT, FIGN,
FNBP1, FNDC10, FUS, GALNT6, GATAD2A, GFRA1, GNAS, GNB5, GNGT1, GPC6, GPR107, GRID1, GRINA, GSK3B, GSPT1, GTF3C2, GTF3C4, GTPBP10, GUK1, H1-10, H2AC6, H2AJ, H2BC5, H4C8, HACD2,
HDGF, HDGFL3, HDLBP, HEATR6, HECTD1, HECW2, HERC1, HEXB, HIVEP3, HM13, HMGB1, HMGN1, HNRNPU, HS3ST3A1, HSP90AA1, HSPA4, HSPA5, HSPA8, IARS1, IBTK, IGF1R, INSR, IREB2, IRS1, ITGB1,
ITM2B, ITPR2, ITPRID2, JARID2, KANTR, KATNIP, KCNK6, KCTD3, KDM2A, KDM3B, KHSRP, KIAA1958, KIF22, KIF4A, KIF5B, KPNA2, KRT18, KTN1, LAPTM4B, LARP1, LDLR, LGALS3, LLGL2, LMBR1, LMNB1,
LPP, LRP1B, MACF1, MALRD1, MAP3K2, MAPK6, MCC, MCCC2, MED13L, MKI67, MLEC, MLLT10, MLXIP, MPZ, MSH2, MTDH, MUC16, MYO16, MYO5C, NALF1, NARS2, NBEAL1, NBPF11, NCAM2, NCOR1,
NEDD4, NFKB1, NHS, NHSL1, NIPBL, NOS1AP, NPC2, NPEPPS, NR6A1, NRDC, NRG3, NSD3, NTMT1, NTN1, NUCKS1, OGDH, OSBPL8, PACS1, PAFAH1B1, PAN3, PAPOLA, PARD3, PARD6B, PARP6, PATJ,
PBX1, PCDH7, PCNT, PDCD6, PDIA6, PDS5B, PDSS2, PEBP1, PFN1, PGK1, PGP, PHF14, PHF20L1, PIAS1, PIGU, PIK3R1, PIP4K2A, PKIB, PLEKHF2, PLXDC2, PLXND1, POFUT1, POLA1, PPA2, PPCDC,
PPDPF, PPIA, PPP4R3A, PPP6R2, PRELID1, PRKAG1, PRKCE, PRKDC, PRLR, PRR11, PRRC2B, PRRC2C, PRXL2A, PSEN1, PSMA5, PSMD11, PSMD7, PSPC1, PTK2, PTPRG, PTPRJ, PTRH2, R3HDM2, RAB28, RAB31,
RAD18, RAD23A, RAD51B, RALGAPA1, RALY, RAPGEF1, RAPH1, RB1CC1, RBFOX2, RBM25, RBM39, RBM47, RFWD3, RGS6, RNASE1, RNF216, RPL23, RPN1, RPN2, RPRD2, RPS6KA5, RRBP1, RREB1, RTN3, RYBP,
SACK1H, SAE1, SAMD8, SCAI, SCARB1, SCARB2, SCD, SEC11A, SEMA3C, SET, SETD3, SF3B2, SF3B3, SH3RF1, SHANK2, SHLD2, SIPA1L1, SLC11A2, SLC25A1, SLC38A1, SLC38A9, SLC39A6, SLC44A2, SLC7A2, SMAD2,
SMC4, SNF8, SOCS4, SP3, SPATS2L, SPG7, SPPL2A, SPTAN1, SPTLC1, SPTSSB, SRPK2, SRRM1, SRRM2, ST8SIA6, STAT1, STC2, STOX2, STRN3, STXBP5, SUPT6H, SUZ12, SYT1, SYTL2, TAF1B, TAF1D,
TAF3, TAF7, TAPBP, TBC1D9, TBCA, TBCE, TCERG1, TCF25, TCF3, TECPR2, TENM3, TET2, TFDP2, TFF1, TGOLN2, THOC2, THSD4, TM7SF2, TM7SF3, TMBIM6, TMCC1, TMED8, TMEM131, TMEM59, TMEM64,
TNKS2, TNPO2, TOB1, TPD52L1, TPR, TPRN, TPST1, TRAPPC9, TRIM33, TRIO, TRIP12, TSPAN14, TTC39C, TUBA1B, TUBB4B, TXN2, TXNIP, UBAC2, UBQLN1, UBTF, UIMC1, USP11, USP25, USP3, USP32,
USP42, USP7, USP9X, VAPA, VPS13A, VPS41, VPS53, WAC, WAPL, WDPCP, WDR70, WWOX, XPO4, XRCC4, YES1, YWHAB, ZBTB4, ZBTB7A, ZDHHC20, ZFP36L2, ZFR, ZMYM2, ZNF638, ZNF680, ZNFX1
